Gene list: SA-1459975
Species: Homo sapiens
Database: Enrichr library LINCS L1000 Chem Pert Consensus Sigs
Set type: genes differentially expressed after treatment with a drug or compound
Resource: https://maayanlab.cloud/sigcom-lincs/#/Download

Up-regulated or higher (248):
TACSTD2, MB, ADAM19, IRF8, GRAMD1C, KLHL2, GZMA, CTSG, CD69, PDGFRA, EGR1, PROM1, CD8A, SECISBP2L, ABHD17A, TPD52L1, BTN3A2, LRRC17, RACGAP1, TPM4, GZMH, SMAD1, LXN, TPSB2, CLU,
STAR, ITGAL, IL2RB, MYOF, CELSR1, RCN2, ENPP2, SCN3A, RHOBTB3, CYBC1, ANXA3, HMGB3, S100A9, KIT, EXPH5, GZMB, BLNK, GASK1B, SEMA4D, BCL2L1, MAP7, BBOX1, CLDND1, LCN2, EPHB2,
TGIF1, GSTT1, GPR65, DICER1, TTN, RHOH, WEE1, HMGB2, ALOX5AP, LMNB2, APMAP, APPL2, NUP85, HLA-F, YWHAE, SNRK, MAGEA6, FASN, MTCL1, AZU1, FOXO1, TYMS, AHCYL1, CDC25B, CPA3,
DNAJA3, CDC20, ATP6V1D, GPR18, TCTA, FAM3C, PISD, NCF4, COBLL1, MAP4K5, NR2F6, ELANE, ASXL2, PTPRN2, NEK7, TARP, ZEB2, LMNB1, MAGEA3, SETBP1, BTN3A3, CXCL13, RAB2A, NPIPB3, LAPTM5,
ANKS1A, TSC22D1, SNRPB, NRIP1, CD53, EGFL6, NNMT, PAFAH1B1, ZNF652, SERPINA1, SPRY2, RNF167, CCNB2, TCF4, PRR5, LAMA4, CD34, DOCK10, ATN1, BTN3A1, NID2, CTSW, SLC1A3, RESF1, SPRY1,
ARHGAP25, LMO4, PLA2G15, APOBEC3B, CNPY3, MLPH, NAV2, ACSM3, EXOC7, MTHFD1, ITK, EDN1, S100A8, CXCL10, MZB1, KIF20A, AUTS2, PAXIP1, ZBTB38, CCNF, STK17A, SCGB2A1, LIMA1, SKAP1, SRGN,
SYNE1, BTBD3, TNFSF10, MCM2, HLA-DQA1, CDK8, PLAGL1, NAV3, PON2, GPM6B, DCK, MID1, KAZN, ID4, MICAL3, LY75, SH3YL1, GAB2, TFF3, ITGAE, RHOB, IGFBP4, GLRB, SNCAIP, TRIB2,
KAT2B, NFATC3, AKAP9, NKG7, LAMC1, MED24, PHC3, CRYAB, UBE2C, DOCK9, TTC17, FEN1, PDZK1, MYO5C, PSMB8, PRF1, CALML3, GNLY, CASD1, JCHAIN, UBE3C, IRF2, ZBTB20, SLC27A2, GIMAP4,
TNS3, FMOD, GBP1, KRT18, RALGPS2, CNN3, PSMB9, PRC1, TLE4, COMT, CALML5, GZMK, NOTCH2, ARHGAP29, RGS1, SAV1, RIN2, SPON1, KLRK1, SUCLA2, FRY, MMP9, KRT15, CEP55, MACF1,
NLRP2, CDC42BPB, GNG12, ABCG1, FGFR1, IMPA2, CST7, RAB9A, YWHAH, LTF, NAMPT, MCM5, RPS6KA5, MAP3K5, AMOTL2, CHI3L1, PGGHG, MPHOSPH8, BIRC5, FCGR3B, COL6A1, FXYD3, ANKRD10

Down-regulated or lower (246):
ATP5MC2, SERPINB5, PSMA7, SORBS1, IFIT1, THBS4, GAPDH, SPOCK1, PEG3, PPA1, ABCC3, G0S2, SSPN, LDLR, F2R, TYRP1, F5, SOX11, XK, GNAI2, CYP1B1, MAFB, MICALL2, CRIP1, TREM1,
GNG4, BRINP1, KCNB1, EIF3H, FST, PAN2, SLC39A4, IER5, IGFBP1, INHBA, PLPPR4, TOMM20, REG3A, RGS10, RPS27L, AMIGO2, PFDN5, LMOD1, EIF5B, CXCL14, GPX4, IFI6, DUOX2, NCAM1, LGALS4,
SPINK1, CCL18, TESC, ODAM, SDC4, ASPN, UCHL1, SUSD4, ACAT2, IQGAP2, PABPC3, MYH11, MST1, ISG15, NPDC1, SLCO3A1, ZNF423, DPYSL2, BTG2, CYB5R1, MPC1, GLA, TMSB15A, RPL36, AIMP2,
NPTX2, PALLD, ATP5F1E, TXNDC9, MX1, OXA1L, BEX1, DPYSL4, THOC2, BAG2, MMD, RAMP1, NELL2, SDC2, TOX3, FGD6, PDIA3, MRPS16, RIMBP2, ICAM1, BMP4, ATP6V0B, ITIH2, MAB21L2, PSCA,
OSMR, TPM2, SERPINF1, CRISPLD2, CTSE, POSTN, COX7A1, PLAAT1, PCOLCE2, HPD, IL1RAP, HACD3, CHGB, ISL1, TM4SF1, RPA3, CD93, CXADR, AZIN1, MFAP5, CDR2, VDAC2, TRIM14, GPX2, EFNB3,
SEMA3C, PLN, PCDH17, MCOLN1, VIP, GAP43, LRRFIP1, ALDOA, SERPINA3, CNN1, FXR1, EFNA1, HOXD1, ACTG2, SAMHD1, TIMP3, PTGS1, TFF2, UQCRB, PPBP, EPS8L3, HOMER1, KLF10, LGALS1, SULT1A1,
RRAS, GNAS, MX2, OAS2, STMN2, ELK3, PTPRO, CCK, DCX, GPRC5A, TSPYL5, SERPINA5, THBS1, COL10A1, CDA, KCTD12, BST2, DEFA5, ITGBL1, DES, SYNM, MGP, CES1, COMP, SYT1,
SCUBE2, PROS1, VIM, ZNF281, PAK6, BCAT1, AREG, PNMA2, DKK1, FKBP1B, SULF1, FBP1, PHKG2, SUGCT, ANPEP, CHMP2A, SRC, PPIG, COX7C, PTP4A1, RPS26, FADS1, HMOX1, CDH2, PHF20,
HSD17B6, L1CAM, DNAJC6, PTP4A2, TRPM4, GOLGA8A, NPY1R, ALB, TENT5A, REG1A, FZD3, RPS4Y1, S100A10, TFPI2, OLFM1, WASF1, NME3, ROBO1, COL11A1, LMO3, IFI44, SCG3, IGFBP5, HS3ST2, CFD,
VCL, INSR, TF, CHFR, RBP4, PHACTR1, ESD, APOH, ACTA2, PLAU, FABP1, KRT20, FHL1, POLD4, FBXO11, SERF2, SULT1A2, PMEPA1, NSA2, CDKN1A, CLTB
